Gene list: NECAP1
Organism: Homo sapiens
Source: Harmonizome dataset CM4AI KOLF21J CRISPRi Gene Perturbation Atlas
Set type: gene perturbation
Association: gene-gene perturbation associations by differential expression of gene A following perturbation of gene B
Measurement: gene expression by RNA-seq
NECAP endocytosis associated 1. This gene encodes a protein containing two characteristic WXXF motifs. The encoded protein localizes to clathrin-coated vesicles, where it binds components of the adapter protein complexes and aids in endocytosis. Loss of function of this gene results in early infantile epileptic encephalopathy-21. There is a pseudogene for this gene on chromosome 7. Alternative splicing results in multiple transcript variants. [provided by RefSeq, Jun 2014] (NCBI Entrez Gene Database, 25977)

Increased expression (251):
COL19A1, HES7, TCHH, CDKN2B, ZNF100, BMP8A, CACNA1I, SLC16A6, CD300A, DMRTC1B, GFAP, OLIG2, PKP1, CRB1, TSSK4, CFAP74, TXLNB, SLC6A3, AKR7L, SCGN, ADGRE3, SCN2B, SERPINA10, PRICKLE4, NANOS3,
SIGLEC5, GPR26, C11orf86, BMP5, CAND1, CFAP54, NWD1, ARSH, PMCH, EMCN, CCDC87, RNASE9, HRC, TPH1, TAS2R19, ATOH1, UNC45B, CXCL2, HCST, OR1L6, KHDC3L, GABPA, TTLL9, SYCE3, GNG13,
HIPK4, FAM216B, PSD2, OVGP1, LOC114841035, GBP1, ST6GALNAC2, RAX2, C2orf72, CD300LF, MYH6, BNC1, SPI1, FIMP1, SPATA31G1, CEACAM8, PHF24, H3-5, CIMIP7, PRRT1B, LINC02798, LOC124904542, CFAP97D2, GREP1, H3-7,
FNDC11, CMKLR2, GARIN1A, CIROP, CYLC1, TREX2, TMEM190, NHLRC1, C1orf162, TMEM235, LIX1, AMBP, TNFRSF17, NXPE2, DMP1, DTHD1, LIPJ, OR2A25, CREB3L3, OVOL1, WNT16, DOK2, F5, NDP, DYNAP,
PRG4, LRRC70, TAS1R1, STARD6, ALG10B, MTMR11, ERAS, DHH, SLC25A52, DUSP26, NPIPB15, FNDC1, ERICH4, SUPT20HL1, FCRLB, TPPP2, PMP2, DYTN, POU3F2, MC5R, TOPAZ1, PRSS51, CSPG4, DLX2, PHOSPHO1,
CDH17, TCEANC, BTNL8, KIAA1210, PLET1, KLK11, CLEC4D, CGB7, ENTPD3, WNT7B, VWA3A, C10orf71, PRPH, ADORA3, ANKRD53, BEAN1, CHIT1, HHLA2, SPATA9, SMIM20, SMIM23, DCAF8L2, TMEM52B, CLCNKB, UCP1,
PTPN7, GH2, GBX2, CNGB1, TGM3, SLX1A, ANXA8, CCDC177, PGM5, LRRC24, ANGPTL3, NLRP14, ITGAL, POPDC2, ICAM4, PCDHAC1, KLHDC1, MOBP, MYADML2, APOL5, ZIM2, GCM1, INSM1, TMEM86B, TRPM8,
ZBED6, APOL6, CHRM1, GSC2, ANKRD2, FAIM2, ZNF835, EIF3M, DCLK2, SFRP5, SYBU, CST6, IER5L, DAW1, PPHLN1, CCNE1, AMY2B, AREL1, SP140L, MAN2A2, KIDINS220, TRNAU1AP, KBTBD7, HHLA1, TMEM278,
IMMP2L, TNS1-AS1, PHLPP1, BTBD7, COL11A1, EMC8, ACTG2, CXCR4, LEKR1, RPSA2, RMI2, MAT2B, CPT2, H2BC5, CKAP2L, NRM, CDC25A, C8orf76, ZNF234, B3GALT6, SELENOP, ADPGK, DDTL, LAMTOR3, CLEC4C,
ALG11, TMEM97, SNX4, KIFAP3, BRMS1L, KIF24, UBR5, FAM114A1, ANKRD40, SIK2, CDS2, RSRC2, PPP2R5D, GABRG3, USP9X, ERG28, POLD2, AFF4, ARHGAP11B, PCSK6, ASB16, UBXN10, TSSK3, TMEM82, GPR107,
DNM3

Decreased expression (92):
- TMEM100 (transmembrane protein 100)
- C16orf54 (chromosome 16 open reading frame 54)
- CD101 (CD101 molecule)
- MEIOB (meiosis specific with OB-fold)
- IFITM10 (interferon induced transmembrane protein 10)
- HRH4 (histamine receptor H4)
- FAM153A (family with sequence similarity 153 member A)
- EIF4A2 (eukaryotic translation initiation factor 4A2)
- IRF8 (interferon regulatory factor 8)
- TLCD2 (TLC domain containing 2)
- SLC6A1 (solute carrier family 6 member 1)
- FAM161B (FAM161 centrosomal protein B)
- KREMEN2 (kringle containing transmembrane protein 2)
- NECAP1 (NECAP endocytosis associated 1)
- NPIPA7 (nuclear pore complex interacting protein family member A7)
- LRRC63 (leucine rich repeat containing 63)
- NPPC (natriuretic peptide C)
- NIPSNAP3B (nipsnap homolog 3B)
- PRDM16 (PR/SET domain 16)
- RSPH1 (radial spoke head component 1)
- SPAG6 (sperm associated antigen 6)
- TRIM69 (tripartite motif containing 69)
- AKR1D1 (aldo-keto reductase family 1 member D1)
- GPRASP3 (G protein-coupled receptor associated sorting protein family member 3)
- MESP1 (mesoderm posterior bHLH transcription factor 1)
- LRRC3 (leucine rich repeat containing 3)
- DAPL1 (death associated protein like 1)
- JHY (junctional cadherin complex regulator)
- CDH22 (cadherin 22)
- GLIPR1 (GLI pathogenesis related 1)
- MUCL3 (mucin like 3)
- PNMA8C (PNMA family member 8C)
- LRRK2 (leucine rich repeat kinase 2)
- SIM1 (SIM bHLH transcription factor 1)
- MPZL2 (myelin protein zero like 2)
- SIPA1L3 (signal induced proliferation associated 1 like 3)
- PROC (protein C, inactivator of coagulation factors Va and VIIIa)
- BDKRB2 (bradykinin receptor B2)
- TSNAXIP1 (translin associated factor X interacting protein 1)
- AKR1B15 (aldo-keto reductase family 1 member B15)
- TBC1D3L (TBC1 domain family member 3L)
- SERPINA5 (serpin family A member 5)
- MIEF2 (mitochondrial elongation factor 2)
- DZANK1 (double zinc ribbon and ankyrin repeat domains 1)
- NR1D1 (nuclear receptor subfamily 1 group D member 1)
- URB1 (URB1 ribosome biogenesis factor)
- PCDH7 (protocadherin 7)
- ST6GALNAC3 (ST6 N-acetylgalactosaminide alpha-2,6-sialyltransferase 3)
- FLRT2 (fibronectin leucine rich transmembrane protein 2)
- GALM (galactose mutarotase)
- GTF3C2 (general transcription factor IIIC subunit 2)
- LONP2 (lon peptidase 2, peroxisomal)
- STBD1 (starch binding domain 1)
- CBY3 (chibby family member 3)
- CRYGD (crystallin gamma D)
- MGRN1 (mahogunin ring finger 1)
- AKAP8 (A-kinase anchoring protein 8)
- CRIPT (CXXC repeat containing interactor of PDZ3 domain)
- CALCB (calcitonin related polypeptide beta)
- JTB (jumping translocation breakpoint)
- C6orf47 (chromosome 6 open reading frame 47)
- AIRIM (AFG2 interacting ribosome maturation factor)
- XYLT2 (xylosyltransferase 2)
- SPOUT1 (SPOUT domain containing methyltransferase 1)
- TRMT11 (tRNA methyltransferase 11)
- ZNF584 (zinc finger protein 584)
- SYTL1 (synaptotagmin like 1)
- FAM241A (family with sequence similarity 241 member A)
- KLK8 (kallikrein related peptidase 8)
- MC1R (melanocortin 1 receptor)
- POU3F4 (POU class 3 homeobox 4)
- GRIN2C (glutamate ionotropic receptor NMDA type subunit 2C)
- MALL (mal, T cell differentiation protein like)
- RBM12B (RNA binding motif protein 12B)
- SPATS2 (spermatogenesis associated serine rich 2)
- RAD1 (RAD1 checkpoint DNA exonuclease)
- MKRN2OS (MKRN2 opposite strand)
- CFAP161 (cilia and flagella associated protein 161)
- BTN3A2 (butyrophilin subfamily 3 member A2)
- ATXN2 (ataxin 2)
- KCNJ13 (potassium inwardly rectifying channel subfamily J member 13)
- IER5 (immediate early response 5)
- RIN2 (Ras and Rab interactor 2)
- OSBP2 (oxysterol binding protein 2)
- FKBPL (FKBP prolyl isomerase like)
- C7orf78 (chromosome 7 open reading frame 78)
- DNASE1 (deoxyribonuclease 1)
- TMEM150C (transmembrane protein 150C)
- SPNS1 (SPNS lysolipid transporter 1, lysophospholipid)
- FBLN2 (fibulin 2)
- MNS1 (meiosis specific nuclear structural 1)
- CIAO2A (cytosolic iron-sulfur assembly component 2A)
